# JWE-035

Organism: Homo sapiens
Source: Enrichr library LINCS L1000 Chem Pert Consensus Sigs
Set type: genes differentially expressed after treatment with a drug or compound
Resource: https://maayanlab.cloud/sigcom-lincs/#/Download

Up-regulated or higher (240):
ABAT, ACKR3, ACSL1, ADCY9, AFF1, AIM2, ALDOC, ALOX15B, AMOTL2, ANKRD10, ANXA3, AREG, ARHGAP29, ARHGEF7, ARID4B, ARNT2, ATG2A, ATP2A3, ATP6V0D1, ATP6V1A, ATP6V1H, BASP1, BCL10, BCL7A, BIK,
BLNK, BNIP3L, BRD2, BRD8, BTG1, BTG2, C4BPA, CA2, CADM1, CALCA, CAMK2N1, CASP2, CAV1, CAV2, CCN2, CCNF, CCNG2, CD38, CD40, CD79A, CDC25B, CDKN1A, CEMIP2, CHD4, CHST15,
CIRBP, COL4A3, CRK, CRP, CTR9, CYFIP2, DDX3X, DLX2, DMXL2, DNAJC6, DOCK9, DUSP5, DUSP6, DYNC1H1, EEF1A2, EGR1, EGR3, EIF4G1, EIF4G3, EIF5B, ENAH, ENTPD4, ESYT1, EZR, FADS3,
FAM50A, FASN, FBXO2, FBXO21, FLRT3, FOCAD, FOXO1, FUCA1, G3BP1, GALC, GCC2, GDF15, GDI1, GLG1, GNS, GPR137B, GPRC5A, GPX2, GRN, GSTM3, GTF3C1, HBP1, HHEX, HIP1R, HOXA5,
HSPA1A, ID3, IDI1, IER3, IFI27, IFI6, IGF1R, IGSF3, INSIG1, INSR, IRS1, ITGA6, JAK1, KDM1A, KDM3A, KPNA6, LAMB1, LBP, LGMN, LIPG, LPCAT1, LRP4, LSS, MAN2A1, MAP1LC3B,
MAPT, MARCKSL1, MCAM, MET, MKNK2, MMD, MME, MTCL1, MTUS1, MYO1B, MYO6, NBPF10, NCOA3, NDNF, NEBL, NEFH, NEU1, NFAT5, NFIL3, NR4A1, NR4A2, NRCAM, NT5E, NXN, OLFM1,
OLFM4, ORM1, PALLD, PAPSS1, PAX5, PBX3, PCDH9, PDPK1, PFKFB3, PHLDA2, PLCG2, PNP, PPM1D, PPP1R10, PPP3CA, PRRG1, PSAP, PTCH1, PUM1, RAP2A, RAPGEF2, RBM6, RERE, RHOB, RPS4Y1,
RPS6KA1, RRAGC, RSRP1, SARAF, SCGB2A2, SCML1, SCPEP1, SEC14L1, SELENOP, SERINC5, SERPINA5, SFTPC, SIK1, SKAP2, SLC12A2, SLC16A6, SLC19A2, SLC25A4, SMARCA5, SOX4, SOX9, SPOCK1, SPTBN1, SQSTM1, SREBF1,
STUB1, STX12, STX3, STXBP1, SYT1, TANC2, TBC1D9, TBK1, TBX3, TCN1, TERF2IP, TIAM1, TIPARP, TLE1, TM7SF2, TMEM131L, TMEM50A, TMSB15A, TOX3, TPP1, TSPAN13, TUBB2A, TUBB2B, TUBB3, TUFT1,
UBA1, UCP2, USP9X, VAMP1, VAT1, VCL, VCP, VNN1, WASHC4, WDR19, WDR47, WLS, ZBTB18, ZCCHC14, ZMAT3

Down-regulated or lower (245):
CD53, AK4, SPON1, NXT1, BATF3, ACAT2, IGFBP2, APOBEC3G, RPIA, CRISP3, NSMAF, PDZK1IP1, HDGFL3, COL6A2, S100A4, SLC4A4, EIF4EBP1, CXCL14, CD48, MUC16, GTF2H5, ATF1, CASP4, SMAGP, PCOLCE,
MSLN, NPR1, CEBPG, CBR3, TFPI2, APOL6, PCK2, SAMSN1, CDH6, UGT2A3, CXCL5, LMO4, CYB561, PHGDH, UQCRH, GLIPR1, ALDH3A1, DCK, SORL1, NUPR1, SPATS2L, RASGRP1, PTGIS, CALB1, IFITM3,
JADE2, F3, MAPK13, CSTA, SLC7A1, UGT2B28, VCAN, ESRP1, DOK5, BET1, IKBKE, CD34, CREB3L1, RAB25, TM4SF1, DEPTOR, GOLT1B, PLEKHA5, RFTN1, MGST2, CXCL12, FST, ALOX5AP, LOX, STEAP1,
ADCY7, ZFAND1, ASNS, IL6R, MAL, TNFAIP3, PSMB8, IFITM1, TNFAIP6, IFRD2, ATF4, HAX1, TSPAN8, MTIF2, ANXA1, RAD51AP1, CCL2, SECTM1, SLC1A4, APOL3, RNF7, LSM3, ANXA11, RAD23B, GLUL,
ABLIM1, EYA2, EIF5, SNRPA1, PLAC8, ICAM3, DCTD, MTHFD2, C3, XPOT, EVI2A, CX3CL1, GBP1, RRS1, GYPC, IGFBP6, LTF, HOXC10, CFB, HOPX, ARHGDIB, C1R, HDDC2, HPGDS, PARP2,
S100A11, HERC6, LZTS3, PBLD, PLAAT4, GPR171, DNMT3B, NMI, BHLHE41, MMP7, NDRG2, DCUN1D4, CBS, FKBP11, IL1RN, GGCT, AQP3, FKBP10, LPAR1, PSMB9, RAD51, CHL1, ABCB1, EXOSC8, HOMER3,
FXYD5, PYCR1, IFITM2, BTN3A2, WT1, MRPS16, GALNT3, C1S, MRPL3, ACP1, MRPL11, POSTN, COL1A2, MRPL15, SLC2A4RG, C1RL, FABP7, ACSL5, RFC2, SNRPB, TSPOAP1, POLE3, FOLR1, CD52, SRPRB,
PSAT1, GINS1, PTX3, EHF, SERPINB2, UBE2E3, ATP8B4, IFI44, BST2, TRIP6, ANK2, POLR2I, EMX2, COPS7A, PDLIM2, HLA-DQA1, PKIG, DPH2, MPO, MRPS11, TSPO, CD69, SERPINE2, GALNT12, TCEAL9,
CCNB1IP1, S100A2, RFC4, RABEPK, TNFRSF11B, SERP1, LRRC17, SSR1, MRPL35, SLC7A11, SORBS3, EMP3, ITGB2, ITM2A, KRT19, RCN1, TACSTD2, CYBRD1, PCLAF, F12, TLR3, CXCL8, BCAT1, CHAC1, WFDC2,
TRIM14, INAVA, GUCY1A1, CRYAB, BANF1, RTP4, POLE2, ENPEP, TNFAIP2, SHMT2, PSPH, LY96, APOBEC3B, MRPS35, ELP5, PITX1, PLBD1, FCGRT, MAGOHB, ARHGEF6
